Organism: Homo sapiens
Source: Harmonizome dataset Tahoe Therapeutics Tahoe 100M Perturbation Atlas
Set type: drug perturbation
Association: gene-drug perturbation associations by differential expression of gene following drug perturbation
Measurement: gene expression by RNA-seq

Increased expression (100):
IGF2, AKAP12, SLC38A2, DTNA, DDIT4, IGF2BP2, HMGA1, EIF1, EPS8, FMNL2, OLA1, SMURF2, DLC1, ID2, INSIG2, HSP90AA1, PTBP3, ATP13A3, PCGF5, ARHGAP21, OSBPL9, PHLDA1, RPS6, GNA13, RPL11,
PLIN2, PDLIM5, ACTR3, PPP1R12A, DCBLD2, PAWR, PLOD2, DYRK1A, SRRM1, PTPRM, ZEB1, FOXJ3, ADAM9, NR3C1, GMDS, GBE1, SUPT3H, AFF1, KMT2E, RAB3GAP1, RPL23, ZFAND3, ARID4B, APLP2, KIF1B,
PITPNC1, NAP1L1, NGLY1, PSMD14, RNF145, QKI, TBC1D8, PLEKHA1, ITCH, LPP, RPL7, ITGAV, FOXO1, RPL37A, GPCPD1, SEC24B, STRN3, MKLN1, RNASE3, VAPA, BIRC3, FXR1, SETD5, MBNL1, RBPJ,
BAIAP2L1, ARL5B, MIER1, ZNF451, CHIC2, RPS27, PICALM, MTMR3, MCU, GAREM1, KCMF1, RAB2A, SMCHD1, ESYT2, WDR43, GARS1, MYO1B, RREB1, MYO6, NBAS, RPL27, SMAD5, MT2A, CDC42, CCNY

Decreased expression (100):
APOB FN1 C3 SERPINA1 SERPINA3 GPC3 IGFBP1 PEG3 ITPR2 TIMP1 LRMDA ERRFI1 NKD1 ELL2 ACSL4 TM4SF1 A2M EHBP1 HSP90B1 SCD MBNL3 DSPP ZMYND8 RRBP1 TRIM26
PLCB1 ITIH2 MAP4K4 RERE LRRTM4 EXT1 ITGA2 ENO1 TNFSF14 ROCK2 SOX5 GPAM TPT1 CFB ACTN4 ATP1B1 DNAH17 GAPDH RALGAPA2 FNDC3B SNTB1 GPC6 STAT1 RNF213 EPAS1
DSCAM CEMIP2 ZBTB20 OSMR TF LOC112694756 FARP1 SVIL TFPI HS2ST1 IGF1R SAMD4A VPS54 ZSWIM5 KIAA1217 KRT8 MAN1A1 ARFGEF2 TBCK NCOA7 PRRC2C DOCK4 EML4 SLC7A2 ITFG1
LCN2 TGFBR2 TMEM181 SLC6A14 ARID3A FTL DOCK5 DDX5 PPP1R9A UBE2D2 POLR2A EGR1 ICAM1 PTPRF MAML2 PEG10 PRKCSH SYN3 SORL1 IER3 EIF2AK2 DOK6 HLF CALM2 ARL5A

Set: Ranolazine_HepG2/C3A
Ranolazine perturbation in HepG2/C3A cell line (Tahoe Therapeutics)
